ANGEL1
Homo sapiens, CM4AI KOLF21J CRISPRi Gene Perturbation Atlas, Harmonizome

Up-regulated genes (235):
ABCA8, ABLIM3, ACP4, ADAMTS10, ADAMTSL2, ADH1A, ADTRP, AKR7L, AMN, APOBEC4, ARHGAP20, ARHGAP36, ART4, AURKAIP1, BIN2, BLVRB, BPIFB1, BPIFB4, BPNT1, BTBD18, C17orf75, C1QL2, CALHM6, CALR3, CATIP,
CCL5, CCNA1, CCS, CENPV, CEP295NL, CEP41, CFAP45, CFI, CHIT1, CIDEB, CIMAP1C, CIMIP2B, CLDN19, CLEC4D, CLUL1, COL7A1, COPZ2, COQ4, CPB1, CRH, CSPG4, CSTA, CTSF, CTXN2, CWC27,
CYP4B1, DAO, DBF4B, DEFB134, DEPP1, DERPC, DES, DHH, DSPP, ECM1, EFHD2, EHMT2, EIF2S2, EPS8L3, EXTL3, FABP5, FADS6, FAM110D, FAM135B, FAM9B, FOXJ1, FXYD2, GALK1, GAPDH, GATA2,
GCM2, GDA, GJA10, GMCL2, GNRH2, GOLGA8J, GOLGA8T, GPR12, GPR151, GPR21, GPR52, GSDMA, H2BC8, H3C2, HAND2, HAS1, HBA2, HBB, HMGCLL1, HNRNPA1, HTR6, IDI2, IFI35, IL17D, IL22RA2,
IRX1, ISL2, ITGAL, ITGB2, IZUMO3, JSRP1, KCNE2, KCNH3, KCNH4, KLF15, KLHL10, LGALS14, LORICRIN, LRRC38, LRTM3, LTC4S, LY6L, LY96, MAP1LC3B, MCCD1, MEIG1, MOGAT3, MRPL24, MRPL27, MRPL42,
MSANTD1, MSX1, MUC20, MYD88, MYOM3, NAA35, NAPSA, NAT16, NLRP6, NMBR, NOX1, NPPA, NRAP, NTN5, NUP85, NXPH3, OR10H5, OR2A25, OR51I2, OTP, PADI4, PAGE4, PCDHGA9, PCDHGB4, PCDHGC3,
PCK1, PEX39, PFDN4, PHF6, PHOSPHO1, PIGN, PIK3C2G, PITX3, PKDREJ, PLA2G12B, PRELP, PRKAR2B, PRRX1, PSCA, PSG3, PSMB7, PSMD12, PTGDR, PTRH1, RGL4, RNF222, RPL13A, RPL8, RPS14, RPS16,
RTP3, SCAND3, SCGN, SCNN1D, SDSL, SELENOW, SERPINE3, SERTAD4, SFRP4, SH2B2, SH3TC1, SIX3, SLC22A6, SLC28A2, SLC35B1, SLC6A13, SLC6A17, SMNDC1, SNRPC, SPAAR, SRPRB, SRSF6, SUMO4, SYCP1, TAS2R41,
TBC1D19, TEKT5, TEX52, TMCO2, TMEM179, TMIGD1, TMPRSS13, TMPRSS4, TMPRSS6, TNC, TNFRSF13B, TOMM7, TREM2, TRIM60, TSHB, TSSK1B, TTC22, TTC34, TTC9B, TXLNB, TXN, TZMP1, UBA7, UQCC3, UQCRH,
VWA3A, WDR93, XKR3, ZFPM2, ZNF394, ZNF488, ZNF541, ZNF575, ZNF729, ZSWIM2
